Organism: Homo sapiens
Source: Enrichr library HDSigDB Human 2021
Set type: gene signatures collected for Huntington's disease research
Resource: https://www.hdinhd.org/

Genes (11):
- USP1 (ubiquitin specific peptidase 1)
- UBE2T (ubiquitin conjugating enzyme E2 T)
- FANCD2 (FA complementation group D2)
- H2AX (H2A.X variant histone)
- BRIP1 (BRCA1 interacting DNA helicase 1)
- FANCL (FA complementation group L)
- UBC (ubiquitin C)
- FANCI (FA complementation group I)
- UBB (ubiquitin B)
- DNA2 (DNA replication helicase/nuclease 2)
- DCLRE1A (DNA cross-link repair 1A)

Gene set: Interstrand Crosslinking Step 2: Fanconi Anemia Signalling Of Crosslink Damage (FA Auxiliary Proteins) CHDI110
